Organism: Homo sapiens
Source: Enrichr library LINCS L1000 Chem Pert
Set type: genes differentially expressed after treatment with a drug or compound
Resource: https://clue.io/

Up-regulated or higher (38):
ADCY3 AKAP8L APOE BRD3OS BSPRY C5 CCKBR CCR6 CD4 CHGA CLCNKB CMAS CNOT3 DICER1 FOXC2 FZD9 GNAI2 HSP90B1 HSPA1L HSPH1 IGHM IL27RA IRS4 KDM4A KIF18B
MELK NFKBIB NR0B1 NR0B2 NR3C1 NUDT21 PCBD1 PRAF2 PTK2B RASGRP2 TBC1D1 TCP11L1 TSKU

Down-regulated or lower (46):
TSPAN6, MIR9-1HG, COPZ1, DNPH1, ASMT, LMF2, GFI1B, ARPC2, COPE, MOG, RBCK1, ETS2, MYDGF, ZNF451, NMT1, LPGAT1, ATG12, DOK4, IDH2, ASS1, TLE6, LINC00574, CCL5, APEH, ATP6V0C,
HLA-DMA, ITCH, ATP5MG, ATXN7L1, HNRNPH2, EHMT1, GCAT, GLP2R, ASIC2, CPNE6, P2RY13, NPRL2, CLDN18, GPD2, CASKIN2, COMT, ERC2-IT1, LINC01565, AMACR, BHLHE40, H2BC4

Gene list: CPC009 A375 6H-BRD-K36038115-10.0
